Organism: Homo sapiens
Source: Harmonizome dataset NIBR DRUG-seq U2OS MoA Box Gene Expression Profiles
Set type: drug perturbation
Association: gene-drug perturbation associations by differential expression of gene following drug perturbation
Measurement: gene expression by RNA-seq

Increased expression (6):
- BATF (basic leucine zipper ATF-like transcription factor)
- RNF181 (ring finger protein 181)
- RPL37A (ribosomal protein L37a)
- RPL41 (ribosomal protein L41)
- TMEM258 (transmembrane protein 258)
- SERP1 (stress associated endoplasmic reticulum protein 1)

Decreased expression (3):
- LRRC37B (leucine rich repeat containing 37B)
- RPS20 (ribosomal protein S20)
- RPL11 (ribosomal protein L11)

Set: AC-90-QA75_10uM
Dose=10uM, Benzenesulfonamide, 4-amino-3,5-dichloro- (Novartis, 89607)
Link: https://pubchem.ncbi.nlm.nih.gov/compound/89607
